# Up-regulated Genes In Pons Of ATXN3-dupKI HOM Mice GSE117605

Organism: Homo sapiens
Source: Enrichr library HDSigDB Human 2021
Set type: gene signatures collected for Huntington's disease research
Resource: https://www.hdinhd.org/

Genes (257):
ABCA8, ACOT1, ACOT2, ACTL10, ACY3, ADNP, AIM2, ALDH3B2, AMH, APOD, ARHGAP8, ARID5B, ARRDC2, ASXL3, BAMBI, BANK1, BARD1, BCL2L14, BCL3, BMP2, BPIFB1, CACNA2D4, CARD19, CASQ1, CASS4,
CCRL2, CD160, CD300LB, CD74, CDKN1C, CEBPD, CHDH, CHST14, CLDN14, COL9A2, COLEC11, COX7A1, CPB1, CREB3L2, CXCL9, CYP2B6, CYP2J2, CYSLTR2, DACH2, DCDC2, DEPDC1, DEPDC7, DEPP1, DLL1, DLL3,
DMRTA1, DUSP23, DYDC2, EN1, ENPP3, EPYC, ERICH6, FHL2, FOXM1, FRRS1, GABRR2, GADL1, GATA3, GBP4, GBP7, GPER1, GREB1, GRHL2, H2BC10, H2BC21, H2BC4, H2BC5, H2BC6, H2BC7, H2BC8,
H3C13, H3C14, H3C15, HMGA2, HRC, HS3ST3A1, HS3ST3B1, HTR2B, IFI35, IFI44, IFIH1, IFIT1, IFIT1B, IGF2BP2, IL17RB, IL2RG, ILDR1, IRAK3, IRGM, ISG15, ITGAD, JMJD7, KCTD14, KLF2, KRT1,
KRT7, KYNU, LAMA2, LDLRAD3, LPAR6, LPXN, LRCH3, LRMDA, MAGEB1, MAGEB2, MAGEB4, MAGEB6, MAGEB6B, MAML2, MARCHF1, MASTL, MCUB, MEIOSIN, MMS22L, MNDA, MS4A1, MUC1, MUC20, MUTYH, MX1,
MX2, MYH2, NAIP, NAT1, NAT2, NCKAP5, NDP, NFE2L3, NLRC5, NOTUM, OAS2, OASL, OASL2P, OR51E2, P4HA3, PARP14, PCDH15, PCDHGB1, PEMT, PHACTR4, PHF11, PIEZO2, PIGR, PIRT, PKN3,
PLAGL1, PLD6, PNPLA2, POC1A, POLR2A, POU4F3, POU6F2, PPL, PPP1R1C, PPP3R2, PROB1, PROX1, PRR22, PRRG1, PTPN18, PYHIN1, RAB20, RAB44, RAD51AP2, RAD54L, RAG1, RASAL2, RASL12, RHOJ, RNF213,
RNF43, RRBP1, RTP4, RXRG, SACK1B, SAMD9L, SEMA6A, SERPINB10, SH2D2A, SIX6, SKA3, SLC26A9, SLC31A2, SLC34A3, SLC66A3, SLC9B1, SLFN11, SLFN13, SLITRK6, SMOC1, SMTN, SNAI2, SNTG2, SOX3, SOX7,
SP100, SP110, SP140, SP140L, SP9, SPATA13, THEMIS, THSD1, TM6SF2, TMC1, TMC3, TMEM150A, TMPRSS11D, TNFRSF10A, TNFRSF10B, TNFRSF10C, TNFRSF10D, TNFRSF13C, TNMD, TNNT2, TOX, TOX3, TRARG1, TRIM43, TRIM43B,
TRIM49, TRIM49B, TRIM49C, TRIM49D1, TRIM49D2, TRIM51, TRIM51G, TRIM64, TRIM64B, TRIM64C, TRIM77, TSBP1, TYR, USP18, USP41P, XPA, XRCC3, ZDHHC12, ZNF117, ZNF221, ZNF284, ZNF488, ZNF490, ZNF595, ZNF708,
ZNF716, ZNF718, ZNF726, ZNF728, ZNF732, ZNF90, ZPBP

Study: GSE117605
